Organism: Homo sapiens
Source: Harmonizome dataset CM4AI KOLF21J CRISPRi Gene Perturbation Atlas
Set type: gene perturbation
Association: gene-gene perturbation associations by differential expression of gene A following perturbation of gene B
Measurement: gene expression by RNA-seq

Increased expression (247):
RAB7B, CYP2C8, KLK7, BMP2, DND1, PRR22, OTOA, ASB12, TTBK1, SCIMP, APOH, MYO1G, SLC22A24, ANKRD33, FAM240C, TMC3, TIGD3, SOX30, DNAJC5G, PKD2L1, CRH, UTS2, SLC39A12, LRRN4CL, NEUROG3,
OSTN, MISP, OXT, HLA-DRB5, AVP, TAS2R13, ADH6, SLC10A5, TAS2R41, TAF9B, CHRDL2, GALNT5, IRX1, DBH, CHTF8, TPH1, PCDHGA12, FGF9, LHX1, HES2, MAS1, SPACA5, C2orf78, SP9, C20orf202,
ATP13A3, VIT, DDN, NXPE1, RRAD, AMTN, PDZD9, SH2D7, CHRD, INSM2, CAMP, NPPB, GGT6, LOC124900192, CFAP74, VTN, MS4A4E, GPR55, SLC26A1, C1orf87, VSTM2B, OR2AG1, TMEM171, SHCBP1L, SPINT3,
CCR9, C11orf87, ADGB, PTTG2, ADAMTSL5, CELA2A, ASPA, OR2L5, GABRA6, GOLGA6L4, DSG4, PDE7B, MC1R, SLC22A13, LILRB3, C1QL2, SLC30A2, PGLYRP2, TGM4, CDHR5, FOXE1, CLEC20A, P2RY13, VWA3B, KCNN4,
H3C3, CYP26B1, FYB2, TTC9B, MAJIN, DIPK1C, PMIS2, CLXN, LRRIQ3, KLF2, TAFA3, WDR97, GOLGA6A, SCT, EPHA10, CTXN2, SPEF1, GNG14, POU4F1, MGP, CCNA1, CNGB1, NPY2R, GOLGA8M, LY6G6C,
NMBR, LDLRAD1, MOS, FCRLB, GREP1, PRSS38, LYZ, NT5C1A, GPR61, CISH, AKR7A3, ZBP1, SLCO1C1, ERMN, PLA2G4F, GBP3, PRSS57, OR13A1, MSTN, C5AR2, ABCA10, ROPN1B, PPEF2, OR56B1, CD8A,
CHAD, MSLN, MAGEA12, VHLL, A3GALT2, CTAGE15, POF1B, MRLN, ANGPTL8, PPIAL4C, CEBPE, CYP2A6, IL17REL, NBPF14, PCDHB2, EPN3, PTPN6, MAST4, IL13RA1, GNAZ, TXNDC15, CACNA1E, SLC25A30, UPK2, NPIPA1,
TEDC2, DENND2C, ZNF568, LAMB2, RCL1, SOS2, ARIH2, KLHL22, METTL18, FLRT2, TMEM131L, GLRX2, PPME1, UBL3, API5, TIMM22, KCNRG, TRAM1L1, TTLL10, GMFG, VCL, GTF3C2, LECT2, TTLL7, ZNF793,
LRRIQ1, AP3B2, IGFBP2, PLD5, RHPN2, RASD1, LRRC55, SLC18B1, CRYZL2P-SEC16B, TM9SF1, ARVCF, PEX13, UTP20, ATRIP, TNKS2, KLF5, GLRA1, OXSM, NDUFB6, SCARA5, GPRIN2, AIF1L, JAK3, DRC9, CRK,
CCSER1, MAN2C1, PTGES2, TRMT61B, GPR156, APEH, XPR1, TCOF1, RASA2, SFRP2, FASTK, COL10A1, EPDR1, ATG2A, PRKAB2, CD248, FRS2, RELCH, PELI2, USF1, HELQ, THBS2

Decreased expression (144):
SIAH3, MYLK3, PCDH12, CFAP46, RHOV, GCKR, LCT, CTAGE9, IRGM, CYB5A, PSORS1C2, CEP112, MR1, GAB3, TBX15, SPHK1, LIPH, MMADHC, ARAP2, ACAN, LBHD1, PAG1, TSGA10IP, MEI1, FKBP6,
ITGA11, ANKRD53, SIGLEC15, XIRP2, TP63, UBE2L5, GNMT, C1orf105, CFAP119, H3C11, KARS1, CCDC170, NPM2, RIPPLY2, CALR3, CCDC78, SDHAF2, CACNG6, GTF2IRD2B, CFAP221, ACADS, FBXO15, APP-DT, PTPN23, GSTP1,
TTC17, SLC5A10, RGS19, PSMA4, MAFB, CBX7, RPL14, WBP2NL, MTLN, SLC15A2, ZNF627, FBLL1, CSRP2, PTCHD1, CCS, SNRPE, NFATC1, MDM4, ALG2, SYNPO, CSPG5, GAP43, MT2A, NLRP2, PTMA,
MINAR1, DHDH, PTPRO, HIF1AN, ARHGAP35, SLC2A14, RNF44, PHKA2, MXD1, MAML1, SYNGR2, H4C3, TANC2, FBXL5, BRD3, MED18, MFN2, GRPEL1, GRID2IP, URM1, B3GALT4, B3GNT5, NKX3-1, CLUL1, MATCAP2,
RPL15, UTP6, PNP, SYAP1, BORA, STIMATE, ELOA, POLD2, HLA-C, SERPING1, COX17, MRPL11, TCEANC2, PYROXD1, DOLPP1, SNAP23, GMNN, SELENOS, RPLP1, PC, AZU1, RBM34, THAP7, SEZ6L2, CORO1C,
ITPKC, MIMS2, RPL26L1, MAPK8IP3, MFN1, CRBN, PROSER2, BCKDHB, FSAF1, HAGH, LRRC75A, ARPC1B, PFDN2, FAM162B, COX7C, EXPH5, ADAM17, KATNAL2, NAGS

Gene set: MAMDC4
MAM domain containing 4 (NCBI Entrez Gene Database, 158056)
